BRD-A45498368_WYE-125132_HCC515_24_h_3.33_um
Homo sapiens, Harmonizome dataset LINCS L1000 CMAP Signatures of Differentially Expressed Genes for Small Molecules

Set type: small molecule perturbation
Association: gene-small molecule associations by differential expression of gene following small molecule perturbation
Measurement: gene expression by L1000 assay

Increased expression (90):
1060P11.3, ACVR1, ADRB2, AHNAK2, AMDHD2, ATP6V1C1, BCAM, BEX1, CAMLG, CD52, CD55, CHI3L1, CIRBP, COL11A1, CST1, CTSA, CTSB, CTSH, CTSL, DAB2, DDX17, EIF4B, GAA, GABARAPL1, GAS6,
GNPDA1, GOLGA8H, GRN, HBP1, HEBP1, HMOX1, HPSE, IDS, IFI44, IFIT1, IGBP1, ITGBL1, KLF6, KLHL24, KRT7, LAMP2, LDOC1, LGALS1, LGALS3, MME, MTMR11, MTSS1, MXI1, MXRA5, NCK1,
NEAT1, NEU1, NFATC4, NPC1, NPC2, NR3C1, NUPR1, ORAI3, PCP4, PDGFC, PDGFD, PIK3IP1, POSTN, RAB31, RAP1GAP, RETREG2, RPL31, RPS4Y1, RSRP1, RUNX1T1, SAT1, SCARB2, SCNN1A, SDC4, SERPINA1,
SERPINF1, SFTPB, SLC16A6, SLC25A6, SLC34A2, SLC7A11, SNHG32, ST6GALNAC2, SULT1A1, TCTA, TIMP3, TNFSF10, TPP1, TSC22D3, ZNF91

Decreased expression (85):
- TIMELESS (timeless circadian regulator)
- RFC3 (replication factor C subunit 3)
- DLD (dihydrolipoamide dehydrogenase)
- CSTA (cystatin A)
- MCM3 (minichromosome maintenance complex component 3)
- TFRC (transferrin receptor)
- APOBEC3B (apolipoprotein B mRNA editing enzyme catalytic subunit 3B)
- MYCBP (MYC binding protein)
- VOPP1 (VOPP1 WW domain binding protein)
- LMNB1 (lamin B1)
- RFC4 (replication factor C subunit 4)
- SPRR1A (small proline rich protein 1A)
- EREG (epiregulin)
- FANCI (FA complementation group I)
- CDC25A (cell division cycle 25A)
- NCAPG2 (non-SMC condensin II complex subunit G2)
- RFC5 (replication factor C subunit 5)
- CSRP2 (cysteine and glycine rich protein 2)
- HLA-DQA1 (major histocompatibility complex, class II, DQ alpha 1)
- MCM5 (minichromosome maintenance complex component 5)
- TYMS (thymidylate synthetase)
- EED (embryonic ectoderm development)
- KPNA2 (karyopherin subunit alpha 2)
- PSPH (phosphoserine phosphatase)
- DYNLT1 (dynein light chain Tctex-type 1)
- CKAP4 (cytoskeleton associated protein 4)
- PCOLCE2 (procollagen C-endopeptidase enhancer 2)
- DONSON (DNA replication fork stabilization factor DONSON)
- BIRC5 (baculoviral IAP repeat containing 5)
- PLOD2 (procollagen-lysine,2-oxoglutarate 5-dioxygenase 2)
- CENPU (centromere protein U)
- CCND2 (cyclin D2)
- LTF (lactotransferrin)
- RFC2 (replication factor C subunit 2)
- PBK (PDZ binding kinase)
- ZWINT (ZW10 interacting kinetochore protein)
- SUV39H1 (SUV39H1 histone lysine methyltransferase)
- FABP5 (fatty acid binding protein 5)
- NPY1R (neuropeptide Y receptor Y1)
- LIG1 (DNA ligase 1)
- H2AX (H2A.X variant histone)
- GINS1 (GINS complex subunit 1)
- MSH2 (mutS homolog 2)
- PDGFRA (platelet derived growth factor receptor alpha)
- MELK (maternal embryonic leucine zipper kinase)
- PGK1 (phosphoglycerate kinase 1)
- HILPDA (hypoxia inducible lipid droplet associated)
- DDIT4 (DNA damage inducible transcript 4)
- AREG (amphiregulin)
- CCL2 (C-C motif chemokine ligand 2)
- TUBG1 (tubulin gamma 1)
- HSPH1 (heat shock protein family H (Hsp110) member 1)
- CCNA2 (cyclin A2)
- BOP1 (BOP1 ribosomal biogenesis factor)
- RRM2 (ribonucleotide reductase regulatory subunit M2)
- ATP1B1 (ATPase Na+/K+ transporting subunit beta 1)
- EZH2 (enhancer of zeste 2 polycomb repressive complex 2 subunit)
- MCM2 (minichromosome maintenance complex component 2)
- RRM1 (ribonucleotide reductase catalytic subunit M1)
- FEN1 (flap structure-specific endonuclease 1)
- MCM6 (minichromosome maintenance complex component 6)
- ICMT (isoprenylcysteine carboxyl methyltransferase)
- VRK1 (VRK serine/threonine kinase 1)
- SLC16A1 (solute carrier family 16 member 1)
- CDC7 (cell division cycle 7)
- POLE2 (DNA polymerase epsilon 2, accessory subunit)
- PCNA (proliferating cell nuclear antigen)
- RANBP1 (RAN binding protein 1)
- PTPRZ1 (protein tyrosine phosphatase receptor type Z1)
- CA12 (carbonic anhydrase 12)
- TSPAN13 (tetraspanin 13)
- CDC6 (cell division cycle 6)
- IGFBP3 (insulin like growth factor binding protein 3)
- CA2 (carbonic anhydrase 2)
- MCM10 (minichromosome maintenance 10 replication initiation factor)
- CDK1 (cyclin dependent kinase 1)
- TSPAN8 (tetraspanin 8)
- NES (nestin)
- TNC (tenascin C)
- MSX1 (msh homeobox 1)
- EIF4E (eukaryotic translation initiation factor 4E)
- DTL (denticleless E3 ubiquitin protein ligase adapter)
- ITM2A (integral membrane protein 2A)
- HELLS (helicase, lymphoid specific)
- GINS2 (GINS complex subunit 2)
